LJP005 BT20 3H-LDN-193189-0.37
Homo sapiens, Enrichr library LINCS L1000 Chem Pert

Set type: genes differentially expressed after treatment with a drug or compound
Resource: https://clue.io/

Up-regulated or higher (20):
- NEFH (neurofilament heavy chain)
- LPCAT1 (lysophosphatidylcholine acyltransferase 1)
- OLFM4 (olfactomedin 4)
- MAGEA6 (MAGE family member A6)
- MT1G (metallothionein 1G)
- MAOB (monoamine oxidase B)
- ADD3 (adducin 3)
- COL4A6 (collagen type IV alpha 6 chain)
- AOC1 (amine oxidase copper containing 1)
- COL4A5 (collagen type IV alpha 5 chain)
- MAGEA3 (MAGE family member A3)
- COL1A2 (collagen type I alpha 2 chain)
- TMT1A (thiol methyltransferase 1A)
- WSB1 (WD repeat and SOCS box containing 1)
- GPM6A (glycoprotein M6A)
- MT1E (metallothionein 1E)
- AQP1 (aquaporin 1 (Colton blood group))
- CD47 (CD47 molecule)
- TSPAN7 (tetraspanin 7)
- VWA5A (von Willebrand factor A domain containing 5A)

Down-regulated or lower (24):
FOSL1 MUC5AC COL15A1 CBR3 CDKN1A ENPP1 HSPA8 CD24 JUN BASP1 NRIP1 PLK2 HBEGF GALNT3 IER3 S100P G0S2 FABP5 TFF1 FABP4 CCN1 SLC7A11 FOLR1 DNAJB1
